BRD-K80431395_-666_MCF7_6.0_h_10.0_um
Homo sapiens, Harmonizome dataset LINCS L1000 CMAP Signatures of Differentially Expressed Genes for Small Molecules

Set type: small molecule perturbation
Association: gene-small molecule associations by differential expression of gene following small molecule perturbation
Measurement: gene expression by L1000 assay

Increased expression (71):
- 1060P11.3
- ABHD4 (abhydrolase domain containing 4, N-acyl phospholipase B)
- APOBEC3B (apolipoprotein B mRNA editing enzyme catalytic subunit 3B)
- BBX (BBX high mobility group box domain containing)
- BCL6 (BCL6 transcription repressor)
- CCNG2 (cyclin G2)
- CD58 (CD58 molecule)
- CDK7 (cyclin dependent kinase 7)
- CDKN1B (cyclin dependent kinase inhibitor 1B)
- CETN3 (centrin 3)
- CHI3L2 (chitinase 3 like 2)
- COQ8A (coenzyme Q8A)
- CTSB (cathepsin B)
- CXCL13 (C-X-C motif chemokine ligand 13)
- CXCL8 (C-X-C motif chemokine ligand 8)
- CXCR4 (C-X-C motif chemokine receptor 4)
- DKK1 (dickkopf Wnt signaling pathway inhibitor 1)
- DUSP5 (dual specificity phosphatase 5)
- EFNA1 (ephrin A1)
- EFS (embryonal Fyn-associated substrate)
- FOSL1 (FOS like 1, AP-1 transcription factor subunit)
- FZD7 (frizzled class receptor 7)
- GABARAPL1 (GABA type A receptor associated protein like 1)
- GDF15 (growth differentiation factor 15)
- GPM6B (glycoprotein M6B)
- H2AC8 (H2A clustered histone 8)
- HBP1 (HMG-box transcription factor 1)
- HILPDA (hypoxia inducible lipid droplet associated)
- HMOX1 (heme oxygenase 1)
- HSPA1A (heat shock protein family A (Hsp70) member 1A)
- IGF1R (insulin like growth factor 1 receptor)
- JUND (JunD proto-oncogene, AP-1 transcription factor subunit)
- KDM5A (lysine demethylase 5A)
- KLHDC2 (kelch domain containing 2)
- KLHL24 (kelch like family member 24)
- KRT6B (keratin 6B)
- KYNU (kynureninase)
- MINDY1 (MINDY lysine 48 deubiquitinase 1)
- MT1F (metallothionein 1F)
- MT1H (metallothionein 1H)
- MT1HL1 (metallothionein 1H like 1)
- MT1X (metallothionein 1X)
- MT2A (metallothionein 2A)
- MXI1 (MAX interactor 1, dimerization protein)
- MYC (MYC proto-oncogene, bHLH transcription factor)
- NFKBIA (NFKB inhibitor alpha)
- NIBAN1 (niban apoptosis regulator 1)
- NRIP1 (nuclear receptor interacting protein 1)
- NTRK2 (neurotrophic receptor tyrosine kinase 2)
- OSER1 (oxidative stress responsive serine rich 1)
- PBXIP1 (PBX homeobox interacting protein 1)
- PDZK1IP1 (PDZK1 interacting protein 1)
- PLIN2 (perilipin 2)
- PLPP3 (phospholipid phosphatase 3)
- PNRC1 (proline rich nuclear receptor coactivator 1)
- RETREG2 (reticulophagy regulator family member 2)
- RNMT (RNA guanine-7 methyltransferase)
- RPL37A (ribosomal protein L37a)
- SINHCAF (SIN3-HDAC complex associated factor)
- SMAD3 (SMAD family member 3)
- SOX9 (SRY-box transcription factor 9)
- SPARCL1 (SPARC like 1)
- SQSTM1 (sequestosome 1)
- SYNM (synemin)
- TEX10 (testis expressed 10)
- TGIF1 (TGFB induced factor homeobox 1)
- TM4SF1 (transmembrane 4 L six family member 1)
- TMT1A (thiol methyltransferase 1A)
- TRIB1 (tribbles pseudokinase 1)
- VEGFA (vascular endothelial growth factor A)
- ZHX2 (zinc fingers and homeoboxes 2)

Decreased expression (53):
- ADH1B (alcohol dehydrogenase 1B (class I), beta polypeptide)
- ADH1C (alcohol dehydrogenase 1C (class I), gamma polypeptide)
- ALDOB (aldolase, fructose-bisphosphate B)
- ANPEP (alanyl aminopeptidase, membrane)
- ASRGL1 (asparaginase and isoaspartyl peptidase 1)
- BCHE (butyrylcholinesterase)
- CBS (cystathionine beta-synthase)
- CDH1 (cadherin 1)
- CFH (complement factor H)
- CHAC1 (ChaC glutathione specific gamma-glutamylcyclotransferase 1)
- COL3A1 (collagen type III alpha 1 chain)
- COL5A1 (collagen type V alpha 1 chain)
- CP (ceruloplasmin)
- CSTA (cystatin A)
- CTNND1 (catenin delta 1)
- DCN (decorin)
- DHCR24 (24-dehydrocholesterol reductase)
- EFNB2 (ephrin B2)
- FABP5 (fatty acid binding protein 5)
- FGF9 (fibroblast growth factor 9)
- FLG (filaggrin)
- GJA1 (gap junction protein alpha 1)
- HABP2 (hyaluronan binding protein 2)
- HAL (histidine ammonia-lyase)
- HPGD (15-hydroxyprostaglandin dehydrogenase)
- IGFBP2 (insulin like growth factor binding protein 2)
- KCTD12 (potassium channel tetramerization domain containing 12)
- KNG1 (kininogen 1)
- LEPR (leptin receptor)
- LRRC15 (leucine rich repeat containing 15)
- LRRC17 (leucine rich repeat containing 17)
- MAN1A1 (mannosidase alpha class 1A member 1)
- MECOM (MDS1 and EVI1 complex locus)
- MFAP5 (microfibril associated protein 5)
- MUC1 (mucin 1, cell surface associated)
- MUC16 (mucin 16, cell surface associated)
- MYO1B (myosin IB)
- PON3 (paraoxonase 3)
- PSAT1 (phosphoserine aminotransferase 1)
- RBM3 (RNA binding motif protein 3)
- SCD (stearoyl-CoA desaturase)
- SEC63 (SEC63 protein translocation regulator)
- SEPTIN11 (septin 11)
- SOX11 (SRY-box transcription factor 11)
- SRPX (sushi repeat containing protein X-linked)
- SUMO3 (small ubiquitin like modifier 3)
- TAGLN (transgelin)
- TFRC (transferrin receptor)
- THBS1 (thrombospondin 1)
- TLR4 (toll like receptor 4)
- TMEM47 (transmembrane protein 47)
- UBE2E3 (ubiquitin conjugating enzyme E2 E3)
- VNN1 (vanin 1)
